CPC007 A549 24H-emetine hydrochloride-10.0
Homo sapiens, Enrichr library LINCS L1000 Chem Pert

Set type: genes differentially expressed after treatment with a drug or compound
Resource: https://clue.io/

Up-regulated or higher (195):
ABCA5, ABCA6, ABCF2, ACKR4, ACOX3, ACTG1, AKR1A1, AKR1B1, ALDH3A2, ALDH7A1, AMDHD2, ANKRA2, ANKRD10, ANKRD17, ANXA11, ANXA4, AOX1, AP2S1, APOO, AQP1, ARG2, ARHGAP28, ARHGDIB, ARHGEF2, ARID5B,
ARSD, ATAD3A, ATP2B3, ATP2C1, ATPAF2, BAG4, BAHCC1, BAIAP2, BAP1, BEX4, BGN, BRCC3, BTN2A2, C11orf71, C1orf116, C6orf62, CA14, CACNA1D, CACNA1G, CACNG4, CACNG5, CALU, CAMK1D, CAP2, CAPN10,
CASP6, CBX3, CCDC30, CCDC59, CCDC6, CCL25, CCND2, CD59, CDADC1, CEACAM1, CENPF, CEP104, CERS4, CETN2, CHD1L, CHD7, CHD8, CISD1, CKB, CLDN7, CLN8, COA1, COL2A1, CRELD2, CSNK2A1,
CXCR3, DCTN5, DDX28, DKK3, DYRK1B, DYRK2, DYSF, ECH1, EDEM3, EEF1E1, EGF, EI24, ELF5, EPB41L2, EZH2, FAIM, FAM120A, FAM174C, FGF13, FGF5, FGF6, FRY, G3BP1, GALNS, GIN1,
GK2, GNAL, GNAT1, GNL3L, GPR22, GRM5, GSTA1, GYPA, GZMA, H2AX, H2BC4, HCFC2, HCG4B, HDAC6, HEATR1, HEMK1, HFE, HLA-C, HNF4G, HNRNPAB, HOMER2, HS2ST1, INKA2, ITPR1, IVNS1ABP,
JPT2, KAT8, KCNK1, KDM4B, KIF20A, KIF2C, KLHDC8A, KLHL35, KRT84, LHX2, LSM14A, MAP1A, MAP2K3, MAP2K5, MATR3, MBNL1, MFF, MPC2, MRPL24, MTMR1, MYL4, NABP1, NOX4, NPAS1, NPC1,
NPRL3, NR1H2, NTRK2, NUSAP1, ODR4, P4HA2, P4HTM, PANK3, PAX8, PCK2, PCM1, PDE4DIP, PEX1, PGM5, PKDREJ, PLEKHH3, POLR1C, PPP1CC, PPP6C, PRCP, PRKAG2, PSG1, PWP1, RAB3GAP2, RAD50,
SEC13, SH3BP5, SLC35A1, SLC5A6, SYK, SZRD1, TAF1A, TAF4, TBC1D1, TCERG1, TLCD3A, TOR1AIP1, TSC22D3, UBQLN2, UGCG, UTP14A, VAPB, XBP1, XPNPEP2, XPO7

Down-regulated or lower (207):
ABHD5 ACAA1 ACAA2 ADAM28 ADAM3A ADAMTS2 ADAMTS7 ADH5 ADI1 ADRA1A AFF1 AGGF1 AHCYL2 AKAP13 AKR1C1 ALDOB AMZ2 ANGEL2 ANKRD12 APBB2 APEH APOE APOOL APRT AQP1
ARAP2 ARFGEF1 ASF1A ATF7IP ATG4B ATP6V1D AURKA B3GALT1 BASP1 BFSP1 BLNK BLOC1S1 BMAL1 BMP1 BNC2 BRD3OS BTBD7 C5 C6orf120 CALR CANT1 CAPN3 CAPNS1 CAPRIN1 CAPZA1
CARHSP1 CASKIN2 CASP10 CASP7 CBLB CBLL1 CCDC92 CCNH CD4 CD81 CDK19 CENPC CENPN CEP68 CEP97 CFAP410 CHD3 CHN1 CHRNA2 CHST3 CHST5 CKLF CLEC4E CLN3 CLSTN1
CLTA CLU CNTN2 CNTNAP1 COL4A3 COPB2 COPS2 COX7A2 COX7B CPD CPOX CRISP3 CRK CRYBB1 CSF2RA CTNNA1 CWH43 CYP1A1 CYP2W1 DBP DBR1 DGCR8 DIAPH1 DICER1 DKC1
DKFZP434A062 DMC1 DNAJB1 DPT DRP2 DSP DST DTL EDNRB EID1 ELK4 EML3 EMP1 ENSA EP300 EPAS1 EPOR ERGIC3 EVA1B EXOSC1 FAM135A FAM174B FBXO11 FERMT2 FGFR1
FKBP1A FOXD2 FOXO4 FPGT FUBP1 GABRP GDI2 GMNN GNPAT GPD2 GPR85 GPR88 GPRASP3 GRID2 GRIN1 GTF3A H2BC8 HESX1 HFE HLA-DPA1 HMGN5 HNRNPDL HSPH1 HTR5A IGF2R
IGFBP1 IGHM ITSN2 KCNJ12 KPLCE LAMA3 LBR LRRC41 LYRM1 MACF1 MAN2B1 MAPKAPK5-AS1 MELK MIA2 MTF2 NAV2 NMT1 NOSIP NRAS NRIP1 NUP62 OGT OLFML2B OSER1 PAK6
PCCB PMAIP1 PMM2 POLD4 PPP1R16B PTK2 PTPRCAP RBM15B RETREG1 RETREG2 RITA1 RNMT RPL39L RRP8 RSRP1 SKIC2 SMC3 SNCA SRC SYNRG TBX10 TENT4A THAP11 TIMCC TJP1
TLR4 TMEM258 TP53BP2 TRIM2 USP14 VCAN ZNF586
